BRD-K03470412
Homo sapiens, Harmonizome dataset LINCS L1000 CMAP Chemical Perturbation Consensus Signatures

Set type: small molecule perturbation
Association: gene-small molecule associations by differential expression of gene following small molecule perturbation
Measurement: gene expression by L1000 assay

Increased expression (275):
PTRH2, CRYGC, CCDC40, ZNF576, NUBP2, TACO1, TNPO2, MAML3, TMEM143, ERICH1, ZNF696, MRPL46, PRDM11, ZNF8, WARS2, PLEKHG3, RNF115, MTF2, POLR1F, HOXA10, RAPGEF3, METTL1, TTLL3, NFKBIE, GPR45,
PPIF, BCL2L1, MED18, TEX12, PGM5, TAS2R4, ALOX15B, VENTX, FAM174C, CRYGA, OR7C2, HOXC4, C1orf174, SCO2, PPAN, AP5S1, PCDHA10, ACTR5, YJU2, HOXB9, OSGEP, ZNF593, MRPS2, MCAT, TIMM13,
HOXA11, NOP14, ZNF652, TMEM177, NAGPA, APEX1, CCT8L2, CPLANE2, TMEM223, B9D1, CCZ1B, QTRT1, RBFA, SACK1E, DNMT3L, SLC67A1-AS, GPR4, SPN, ITGB4, SNRPA1, SPINT3, MOS, SNHG20, UNKL, MRPL57,
CEACAM3, PHLDA3, MRPL4, ABHD11, TNFAIP2, KRT8, MYO7B, RPGRIP1, XPA, PRRG2, HTR4, KCNK13, NOC4L, THG1L, NOP56, PLN, EXOSC2, TMEM11, MRPL34, SDK2, MRPL52, IL1B, ZBTB25, LINC02249, WDR73,
LLPH, NR2F6, TPRA1, YARS2, EFNA4, LBX1, SLC4A8, ZMPSTE24, HAUS2, EMC9, SLC6A3, PITX3, TSKS, CENPX, SLC31A2, GJA3, FAAP24, PRDM12, POLM, TWNK, MCM7, PKD2L1, CC2D2B, DDRGK1, GSDMD,
IFNAR2, EEF1D, KIAA1614, CPA4, STXBP2, SLC18A1, IMPG2, LSP1, DDX39A, LRRC19, UMPS, GEMIN6, TIMM9, HTR1A, ALPI, NLE1, CCDC51, GUCA1B, TSSC4, COA7, FGFBP1, RELB, CSTF1, FBXW12, EPM2A,
TNFRSF12A, LINC01587, SLC19A1, RTEL1, WDR4, HSF2BP, THAP7, OPA3, GUSBP3, BRME1, ITPKA, C1QTNF3, PRDX2, EXD3, MAK, SLC25A6, C3orf52, TUSC2, DCTPP1, TMOD2, PAEP, WBP4, VWA7, TFEB, PON2,
PKD1L1-AS1, PYCR3, ELP6, MRM1, POP7, ENOX1, ZNF771, GEMIN7, GEMIN4, ERGIC2, TRIM14, CARD10, PRLH, AKIRIN1, PRR11, HES2, GFER, SPIN2A, SIRAL2, ANKRD36BP2, NDUFS6, SPATA7, EXOSC4, BOLA1, CAMKK2,
QPCTL, SPHK1, NDE1, ITGAX, ULK2, BNC2, CCDC57, GPN2, RAD52, CYP2W1, THOP1, ADAM30, IL18BP, H4C1, SLC52A2, NDUFA9, ATP5MC1, HAVCR1, TAF6L, DKK1, PALB2, KLHL28, IER3, NBR2, DBF4B,
ZNF721, GRWD1, MSLN, ZNF668, MRTO4, PART1, TRMU, BTNL3, GTF3A, CALML4, ATF1, SLC25A37, SNRPE, RAB11FIP5, FXN, ARF6, ANO2, TARBP2, NPY2R, ADRM1, HOXD9, SAP30BP, AURKAIP1, SLC25A12, SPPL2B,
GJA5, ETV4, CGB3, NOL11, NRIP2, NELL1, ZP2, MYDGF, CIAO1, DCUN1D4, HCK, SPOCK3, PKD2L2, RPAIN, DDA1, MPZL2, GTPBP3, TREX2, C1orf56, MYC, VWA1, SCAI, KCNQ3, CEP112, NOP16

Decreased expression (250):
FOXE3, MBTPS1, ZNF550, OR2W1, SCUBE3, PDS5A, IQGAP1, ACRV1, GALNT10, SLC25A20, ATRN, HSDL2, ATP2C1, AKAP9, HTATSF1, RPL7A, PCK2, SMARCA1, ULBP1, NRTN, HADHB, STXBP1, HSD17B4, NMRK1, SERP1,
TTC3, VPS39, ERCC5, EPRS1, ITGAV, VPS45, DDR2, P4HA1, SERPINH1, DHX29, EIF4H, NFIL3, TBC1D4, ASNS, CLCN3, P4HA2, PIK3C2G, TBC1D5, TATDN2, VAMP7, TTLL1, ADAM5, ALDH9A1, TPR, ADRA1D,
PEX1, HTR5A, AFF1, LRRC8B, PSAT1, EP400, YKT6, TTC13, MIR600HG, VPS52, XBP1, JAK1, RPL41, CBS, EYA3, TCL6, AARS1, GOLGA3, AMOT, RTN3, CARS1, EFHD1, SEC14L4, ZNF695, FBXW2,
NUPR1, CACYBP, IK, ANKRD13C-DT, STUM, ACAP2, EGF, PJA2, DIAPH1, HSP90B1, RSU1, UXT, ALDH6A1, PLOD1, DDIT4, SMARCA2, NAA11, PER3, LGMN, SMC6, MARS1, VAMP3, TRAPPC10, ADCY7, PRKAB1,
LILRB5, BLTP1, VPS13B, LRBA, CHIA, PPM1E, TPST2, UST, SENP6, KCNJ14, ITSN2, FAM20B, TMEM97, ZNF154, ACBD3, PDE7B, FBXO4, MCFD2, ARCN1, SERINC1, SMPD1, KNTC1, SLC43A1, TFDP3, SLC7A5,
SAE1, MAP1A, STAMBPL1, CALCOCO2, PTPN22, ATP1B4, COLGALT2, ABTB2, XYLT1, PCYOX1L, RDH16, LPAR3, MAN2A1, ATP2B4, PAK6, PHGDH, POU6F1, HSPA5, PYGL, ITGB2, BCL2L13, TSBP1, KLF8, HSPA4, FZD7,
SCPEP1, PDIA6, PRPS1, OVGP1, PPME1, AVL9, SYT17, KLKB1, BCL2, SREBF2, GPR107, OLFM1, NDFIP1, ADARB1, CLDN14, CMKLR2, PHKB, ATP2A2, PRSS53, GLRA1, GRB14, SEC16A, NSD3, PDIA4, ZNF106,
PAK2, MAN2B2, TBC1D13, POLB, SH3BGR, ARMCX2, KCNH2, GNPAT, PAPOLA, C5, SF3B2, RAB6A, APLP2, AKAP6, FUT9, CDK16, RPA1, PAMR1, DNAJB6, OXSR1, RANBP9, BTAF1, TMEM131L, BCKDHA, BST1,
MUSK, TRAPPC11, IMMT, STIM1, HIPK1, PAPSS1, SNX13, TMSB15A, PER1, AKTIP, NFE2L1, UAP1, ZNF274, DCPS, TPP1, RUBCN, UNC13B, PRRC2B, CDV3, PFKFB4, NBR1, NEK1, CR2, PPP2R5A, ATP1A1,
PTTG2, CRTAP, PEX19, BCLAF1, IDH1, NCSTN, MYO5A, SETX, BCL11B, ANP32E, ALCAM, TGOLN2, ATP6AP2, CHFR, PBX3, APLNR, XPOT, CHI3L2, GOLGA4, SEPTIN2, TRAK2, CHAC1, YARS1, ZNF318, SEL1L
